BB-79-GA42_1uM
Homo sapiens, Harmonizome dataset NIBR DRUG-seq U2OS MoA Box Gene Expression Profiles

Dose=1uM, Pratol (Novartis, 5320693)

Link: https://pubchem.ncbi.nlm.nih.gov/compound/5320693
Set type: drug perturbation
Association: gene-drug perturbation associations by differential expression of gene following drug perturbation
Measurement: gene expression by RNA-seq

Increased expression (10):
- GAPDH (glyceraldehyde-3-phosphate dehydrogenase)
- CSNK2B (casein kinase 2 beta)
- RPL35 (ribosomal protein L35)
- DNAJC8 (DnaJ heat shock protein family (Hsp40) member C8)
- NT5C (5', 3'-nucleotidase, cytosolic)
- VTA1 (vesicle trafficking 1)
- RPL37 (ribosomal protein L37)
- C19orf33 (chromosome 19 open reading frame 33)
- ROMO1 (reactive oxygen species modulator 1)
- NAXE (NAD(P)HX epimerase)

Decreased expression (1):
PGAM5
